Organism: Homo sapiens
Source: Enrichr library Old CMAP
Set type: genes differentially expressed after treatment with a drug or compound
Resource: http://www.broadinstitute.org/cmap/

Up-regulated or higher (100):
- ADCY7 (adenylate cyclase 7)
- ADM (adrenomedullin)
- AKR1C3 (aldo-keto reductase family 1 member C3)
- ALDH3B1 (aldehyde dehydrogenase 3 family member B1)
- ALS2CL (ALS2 C-terminal like)
- ARAP1 (ArfGAP with RhoGAP domain, ankyrin repeat and PH domain 1)
- ARG2 (arginase 2)
- ARMC8 (armadillo repeat containing 8)
- ARTN (artemin)
- BAG2 (BAG cochaperone 2)
- BTG2 (BTG anti-proliferation factor 2)
- CACNA1I (calcium voltage-gated channel subunit alpha1 I)
- CACYBP (calcyclin binding protein)
- CASP1 (caspase 1)
- CD48 (CD48 molecule)
- CHORDC1 (cysteine and histidine rich domain containing 1)
- CPT2 (carnitine palmitoyltransferase 2)
- CSF1 (colony stimulating factor 1)
- CSRP2 (cysteine and glycine rich protein 2)
- DBP (D-box binding PAR bZIP transcription factor)
- DDIT4 (DNA damage inducible transcript 4)
- DDX52 (DExD-box helicase 52)
- DHRS2 (dehydrogenase/reductase 2)
- DIO2 (iodothyronine deiodinase 2)
- DIP2C (DIP2 acetate--CoA ligase C (putative))
- DNAJA1 (DnaJ heat shock protein family (Hsp40) member A1)
- DNAJB1 (DnaJ heat shock protein family (Hsp40) member B1)
- DNAJB4 (DnaJ heat shock protein family (Hsp40) member B4)
- ELK1 (ETS transcription factor ELK1)
- EML2 (EMAP like 2)
- ENGASE (endo-beta-N-acetylglucosaminidase)
- FAS (Fas cell surface death receptor)
- FBXO2 (F-box protein 2)
- FCMR (Fc mu receptor)
- FGFR2 (fibroblast growth factor receptor 2)
- FXR1 (FMR1 autosomal homolog 1)
- GTF3C3 (general transcription factor IIIC subunit 3)
- H2AC13 (H2A clustered histone 13)
- H2AC14 (H2A clustered histone 14)
- HIBCH (3-hydroxyisobutyryl-CoA hydrolase)
- HIKESHI (heat shock protein nuclear import factor hikeshi)
- HMOX1 (heme oxygenase 1)
- HSPA1A (heat shock protein family A (Hsp70) member 1A)
- HSPA1L (heat shock protein family A (Hsp70) member 1 like)
- HSPA4 (heat shock protein family A (Hsp70) member 4)
- HSPA4L (heat shock protein family A (Hsp70) member 4 like)
- HSPA6 (heat shock protein family A (Hsp70) member 6)
- HSPH1 (heat shock protein family H (Hsp110) member 1)
- IFT38 (intraflagellar transport 38)
- IQCK (IQ motif containing K)
- LMNB1 (lamin B1)
- ME1 (malic enzyme 1)
- MIR22HG (MIR22 host gene)
- MLLT11 (MLLT11 transcription factor 7 cofactor)
- MOK (MOK protein kinase)
- MTAP (methylthioadenosine phosphorylase)
- MVK (mevalonate kinase)
- N4BP2L2 (NEDD4 binding protein 2 like 2)
- NAP1L2 (nucleosome assembly protein 1 like 2)
- NIPAL2 (NIPA like domain containing 2)
- NR3C1 (nuclear receptor subfamily 3 group C member 1)
- OGT (O-linked N-acetylglucosamine (GlcNAc) transferase)
- OSBPL1A (oxysterol binding protein like 1A)
- P4HA2 (prolyl 4-hydroxylase subunit alpha 2)
- PDCD4 (programmed cell death 4)
- PDGFB (platelet derived growth factor subunit B)
- PICK1 (protein interacting with PRKCA 1)
- PIP4K2B (phosphatidylinositol-5-phosphate 4-kinase type 2 beta)
- PPID (peptidylprolyl isomerase D)
- PRLR (prolactin receptor)
- PSG9 (pregnancy specific beta-1-glycoprotein 9)
- RFPL2 (ret finger protein like 2)
- RRN3P1 (RRN3 pseudogene 1)
- SERPINA1 (serpin family A member 1)
- SERPINF1 (serpin family F member 1)
- SERPINH1 (serpin family H member 1)
- SGPP1 (sphingosine-1-phosphate phosphatase 1)
- SH3BGR (SH3 domain binding glutamate rich protein)
- SLC4A4 (solute carrier family 4 member 4)
- SLC5A3 (solute carrier family 5 member 3)
- SLC7A11 (solute carrier family 7 member 11)
- SNAI2 (snail family transcriptional repressor 2)
- SNAP23 (synaptosome associated protein 23)
- SOX9 (SRY-box transcription factor 9)
- SRRM2 (serine/arginine repetitive matrix 2)
- STIP1 (stress induced phosphoprotein 1)
- TMEFF1 (transmembrane protein with EGF like and two follistatin like domains 1)
- TNFSF9 (TNF superfamily member 9)
- TREX1 (three prime repair exonuclease 1)
- TRIM2 (tripartite motif containing 2)
- TSPYL4 (TSPY like 4)
- ULBP2 (UL16 binding protein 2)
- VGF (VGF nerve growth factor inducible)
- ZFYVE9 (zinc finger FYVE-type containing 9)
- ZNF165 (zinc finger protein 165)
- ZNF227 (zinc finger protein 227)
- ZNF268 (zinc finger protein 268)
- ZNF350 (zinc finger protein 350)
- ZSCAN12 (zinc finger and SCAN domain containing 12)
- ZSCAN26 (zinc finger and SCAN domain containing 26)

Down-regulated or lower (100):
- MNX1 (motor neuron and pancreas homeobox 1)
- UAP1L1 (UDP-N-acetylglucosamine pyrophosphorylase 1 like 1)
- CISH (cytokine inducible SH2 containing protein)
- STXBP2 (syntaxin binding protein 2)
- SMAD7 (SMAD family member 7)
- HECTD3 (HECT domain E3 ubiquitin protein ligase 3)
- CNP (2',3'-cyclic nucleotide 3' phosphodiesterase)
- NFE2L3 (NFE2 like bZIP transcription factor 3)
- KLF4 (KLF transcription factor 4)
- WWC2 (WW and C2 domain containing 2)
- POLR1G (RNA polymerase I subunit G)
- SLC2A4RG (SLC2A4 regulator)
- PPP1R26 (protein phosphatase 1 regulatory subunit 26)
- TGFBRAP1 (transforming growth factor beta receptor associated protein 1)
- USP18 (ubiquitin specific peptidase 18)
- FSTL3 (follistatin like 3)
- CDK5RAP2 (CDK5 regulatory subunit associated protein 2)
- CNNM4 (cyclin and CBS domain divalent metal cation transport mediator 4)
- RPP25 (ribonuclease P/MRP subunit p25)
- FUZ (fuzzy planar cell polarity protein)
- SMPD2 (sphingomyelin phosphodiesterase 2)
- EFNA3 (ephrin A3)
- WDR19 (WD repeat domain 19)
- NAGPA (N-acetylglucosamine-1-phosphodiester alpha-N-acetylglucosaminidase)
- MRPL44 (mitochondrial ribosomal protein L44)
- LOC202181
- AXIN1 (axin 1)
- PRKCD (protein kinase C delta)
- EEIG1 (estrogen-induced osteoclastogenesis regulator 1)
- URB2 (URB2 ribosome biogenesis homolog)
- POR (cytochrome p450 oxidoreductase)
- CNKSR1 (connector enhancer of kinase suppressor of Ras 1)
- ZC3H12A (zinc finger CCCH-type containing 12A)
- SUPT5H (SPT5 homolog, DSIF elongation factor subunit)
- FAAP100 (FA core complex associated protein 100)
- SYNGR3 (synaptogyrin 3)
- BCL2L2 (BCL2 like 2)
- WDR76 (WD repeat domain 76)
- IGFBP4 (insulin like growth factor binding protein 4)
- SCO2 (synthesis of cytochrome C oxidase 2)
- LRFN4 (leucine rich repeat and fibronectin type III domain containing 4)
- HRAS (HRas proto-oncogene, GTPase)
- LSM2 (LSM2 homolog, U6 small nuclear RNA and mRNA degradation associated)
- TRAF5 (TNF receptor associated factor 5)
- KCNF1 (potassium voltage-gated channel modifier subfamily F member 1)
- POMGNT1 (protein O-linked mannose N-acetylglucosaminyltransferase 1 (beta 1,2-))
- CBFA2T3 (CBFA2/RUNX1 partner transcriptional co-repressor 3)
- RFTN1 (raftlin, lipid raft linker 1)
- SETMAR (SET and mariner transposase domain methyltransferase)
- BYSL (bystin like)
- BRAF (B-Raf proto-oncogene, serine/threonine kinase)
- RHOB (ras homolog family member B)
- IER2 (immediate early response 2)
- P2RY2 (purinergic receptor P2Y2)
- GCC1 (GRIP and coiled-coil domain containing 1)
- RAPGEFL1 (Rap guanine nucleotide exchange factor like 1)
- EGR3 (early growth response 3)
- DUSP8 (dual specificity phosphatase 8)
- PTPN9 (protein tyrosine phosphatase non-receptor type 9)
- PPRC1 (PPARG related coactivator 1)
- COA7 (cytochrome c oxidase assembly factor 7)
- CWF19L1 (CWF19 like cell cycle control factor 1)
- INPPL1 (inositol polyphosphate phosphatase like 1)
- SPATA2L (spermatogenesis associated 2 like)
- GAN (gigaxonin)
- VWA1 (von Willebrand factor A domain containing 1)
- C5 (complement C5)
- ZNF813 (zinc finger protein 813)
- AKAP12 (A-kinase anchoring protein 12)
- PTK6 (protein tyrosine kinase 6)
- PRICKLE3 (prickle planar cell polarity protein 3)
- MACO1 (macoilin 1)
- SLC6A14 (solute carrier family 6 member 14)
- CHST7 (carbohydrate sulfotransferase 7)
- KCNS3 (potassium voltage-gated channel modifier subfamily S member 3)
- PCSK7 (proprotein convertase subtilisin/kexin type 7)
- SIDT1 (SID1 transmembrane family member 1)
- TSEN2 (tRNA splicing endonuclease subunit 2)
- SLC68A1 (solute carrier family 68 member 1)
- CGA (glycoprotein hormones, alpha polypeptide)
- LHPP (phospholysine phosphohistidine inorganic pyrophosphate phosphatase)
- QTRT1 (queuine tRNA-ribosyltransferase catalytic subunit 1)
- LCP1 (lymphocyte cytosolic protein 1)
- NDUFAF7 (NADH:ubiquinone oxidoreductase complex assembly factor 7)
- RASGRP1 (RAS guanyl releasing protein 1)
- C6orf47 (chromosome 6 open reading frame 47)
- RIBC2 (RIB43A domain with coiled-coils 2)
- SFT2D2 (SFT2 domain containing 2)
- PCBP4 (poly(rC) binding protein 4)
- TMEM177 (transmembrane protein 177)
- TFRC (transferrin receptor)
- MYC (MYC proto-oncogene, bHLH transcription factor)
- ARHGAP10 (Rho GTPase activating protein 10)
- FLJ22184
- ZBED1 (zinc finger BED-type containing 1)
- LYPD3 (LY6/PLAUR domain containing 3)
- LRP5 (LDL receptor related protein 5)
- OTUD3 (OTU deubiquitinase 3)
- PALS2 (protein associated with LIN7 2, MAGUK p55 family member)
- REPS2 (RALBP1 associated Eps domain containing 2)

Set: monorden-1644
